Organism: Homo sapiens
Source: Harmonizome dataset LINCS L1000 CMAP Signatures of Differentially Expressed Genes for Small Molecules
Set type: small molecule perturbation
Association: gene-small molecule associations by differential expression of gene following small molecule perturbation
Measurement: gene expression by L1000 assay

Increased expression (44):
DAPK1, HMGCR, LYPD1, FADS2, FADS1, LRRC15, 1060P11.3, DHCR7, GPNMB, CRISP3, GATM, MDK, RUNX3, IKZF1, MFAP5, ASS1, CYP51A1, SQLE, HP, PLEKHM1, SLC1A1, SREBF2, TFAP2A, TMEM158, SERPINE2,
BSG, FAM117A, RRAGD, SLC6A8, DDIT4, CLGN, ROBO1, TNC, ZNF264, FZD7, CPB1, TXN, RSAD2, FDFT1, ZSCAN18, MSMO1, SCD, SLC16A3, HMGCS1

Decreased expression (18):
CLTC, CYP4B1, EFEMP1, ENC1, FABP7, HHEX, LIMCH1, MMP12, MSMB, PALLD, PHLDA2, RGCC, RNF128, SPARC, SPINK1, TACSTD2, TGFBR2, TNNT1

Gene list: BRD-K29950728_-666_HEPG2_6.0_h_10.0_um
